# GSE234340_9_v_2_muc2_mouse

Organism: Mus musculus (genes given as human orthologs)
Source: Harmonizome dataset RummaGEO Gene Perturbation Signatures
Set type: gene perturbation
Association: gene-gene perturbation associations by differential expression of genes across RNA-seq samples from NCBI GEO
Measurement: gene expression by RNA-seq

wt control organoids 12 hours (control 12h intestinal epithelium colonic time intestine vs gli1creert2 smad4 loxp mice muc2 mcherry cells colon (gs4m2 intestinal epithelium positive knockout gli1+ tamoxifen subcutaneous injection time day 30 intestine (RummaGEO, )

Increased expression (913):
ABCB9 ABO ACBD3 ACKR3 ACOT11 ACP5 ACP7 ACSS1 ACTR1B ACVR1 ADAMTS12 ADCY5 ADCY9 ADGRB3 ADGRE5 AGR2 AIRIM AK7 AKAP13 AKAP19 AKAP9 ALPK1 AMHR2 AMIGO3 ANKRD35
ANO1 ANO7 APEH APPL2 AREL1 ARF4 ARF5 ARFGAP1 ARFGAP3 ARFGEF3 ARFIP2 ARHGAP24 ARHGEF16 ARL1 ARMCX3 ARMCX6 ATG13 ATOH1 ATP2A3 ATP2C2 ATP5F1E ATP6V0D1 ATP8B1 ATP8B2 ATP9A
ATPAF1 ATXN7 B3GALT2 B3GAT3 B3GNT9 BACH2 BAG1 BCAS1 BCAT2 BCL11B BCL2 BCL2L2 BET1L BHLHA15 BHLHA9 BICDL1 BMP8A BNIP2 BNIP5 BORCS5 BRD1 BRF1 BSDC1 BST2 BTG3
C11orf71 C16orf96 C1orf122 C1orf198 C2CD2L C3orf52 C3orf70 CACFD1 CACNA1B CACNA2D2 CACNB1 CALHM2 CANT1 CAP2 CAPN8 CAPNS1 CARD11 CARHSP1 CASP2 CASZ1 CATSPERG CBFA2T3 CBS CBX8 CCDC149
CCDC177 CCDC186 CCDC9 CCDC91 CCND3 CCNL2 CCPG1 CD226 CD37 CDADC1 CDC26 CDC42EP3 CDC42EP4 CDK5RAP3 CDPF1 CEBPB CELSR1 CERT1 CFAP45 CFAP47 CGREF1 CHCHD7 CHKB CHPT1 CHRD
CHRM1 CHRNA1 CHST4 CILK1 CILP CITED4 CKAP4 CLDN9 CLIP2 CLK1 CLMB CLPTM1L CMTM8 CNKSR3 CNPY2 COG2 COG3 COG5 COG7 COL16A1 COL8A1 COPB2 COPE COPZ2 COQ8A
COX16 COX20 COX4I1 CPNE2 CPQ CRACDL CRACR2A CRACR2B CREB3L1 CREB3L4 CRIP1 CRYBB3 CTBP1 CTDP1 CTDSP1 CTHRC1 CTNNBIP1 CUEDC1 CXCL12 CYB561 CYP2R1 CZIB DAGLA DAND5 DCLK2
DCUN1D2 DDAH1 DEF6 DENND3 DGCR2 DHDH DHRS9 DHX32 DHX34 DHX57 DIO3 DLL4 DMAC2 DMGDH DMRTA1 DNAI3 DNAJA4 DNAJB13 DNAJB9 DNAJC1 DNAJC25 DNAJC3 DOCK5 DOCK8 DOP1B
DPH3 DPM2 DPM3 DPYSL2 DRC1 DUOX2 DUSP23 DXO DYNC1I1 EDEM1 EDEM2 EFS EGF EGLN2 EGR1 EHD4 EIF2AK3 ELAPOR1 ELL2 EMC8 ENDOG ENTREP2 EPCAM ERGIC1 ERI3
ERLN ERMN ERN2 ERP44 EVA1A EXOG FAM114A1 FAM114A2 FAM124A FAM131B FAM167B FAM174C FAM193B FAM221A FAM227B FAM3B FAM3D FAR1 FBXL17 FBXL22 FBXO17 FBXO31 FBXO32 FBXO9 FCSK
FDX2 FER1L6 FFAR2 FGFR3 FGR FICD FKBP11 FKBP2 FKBP7 FNBP1 FNTB FOS FOXA3 FOXO4 FRAT1 FRAT2 FRY FSTL4 FUOM FUT2 FUT4 FUZ FXYD3 FYRD1 GABARAP
GADD45G GALE GALNT10 GALNT12 GALNT5 GALNT7 GCA GCH1 GFI1 GFOD1 GFUS GGCX GHDC GJB1 GJC2 GLT8D1 GMDS GMPPA GMPPB GNA14 GNAQ GNB2 GNE GOLGA2 GOLGA3
GOLGA4 GOLGA5 GOLGB1 GOLM1 GOLPH3 GOPC GORASP1 GPCPD1 GPR107 GPR157 GPR160 GPR180 GPR20 GPSM1 GRAMD1B GRAMD4 GRAP2 GRIN2D GRK2 GRPR GRTP1 GSE1 GSTK1 GUK1 GXYLT1
H1-6 H2AJ HCFC1R1 HDAC4 HEMK2 HEPACAM2 HERC2 HERPUD1 HERPUD2 HES6 HEXA HEXIM2 HGFAC HID1 HINT3 HIP1R HNRNPDL HPD HPS1 HR HSD11B2 ICA1 ID4 IER3IP1 IFI35
IFT172 IFT20 IFT25 IGF2BP1 IL11RA IL4R INPP4A INSL3 IQGAP2 IRAK3 IRF1 IRGC IRS2 ISG20 ITGA1 ITGB5 ITPR2 IVNS1ABP IZUMO4 JADE2 JAK3 JAKMIP1 JARID2 JOSD2 JTB
KCNE2 KCNE3 KCNH2 KCNK6 KCNMA1 KCTD14 KCTD2 KDELR1 KDELR2 KDELR3 KHDC3L KIF13A KIT KLC1 KLF12 KLF15 KLF7 KLF8 KLF9 KLHDC8A KLHL21 KLHL22 KLRB1 KREMEN2 KRTCAP2
LAMTOR2 LAMTOR4 LAYN LCN2 LDHAL6B LDLRAD4 LEMD2 LEMD3 LFNG LGALS12 LIPH LIPT2 LMAN1 LMAN1L LPCAT2 LRG1 LRRC26 LRRC45 LRRC66 LRRC8C-DT LRRK1 LUC7L2 LYL1 LYN LZTR1
MAFK MAGED2 MAGEH1 MAGEL2 MAML3 MANSC1 MAP3K14 MAP3K5 MAP4K2 MAPK13 MARCHF2 MARCHF8 MARVELD1 MCF2L MCFD2 MCOLN2 MCTP1 MDGA1 MDP1 METTL1 METTL21A METTL25 MFHAS1 MFSD2A MFSD6
MGAT4B MIA3 MKNK2 MKX MLPH MMADHC MOB2 MOB3A MOB3C MOGS MON1A MON2 MPPE1 MPRIP MRPL52 MRPL54 MRS2 MST1R MTCH1 MUC13 MUC2 MUC20 MUC4 MUC6 MX1
MYDGF MYLIP MYO9B MYOT NAA60 NACC2 NAGLU NAT14 NAT9 NAXD NBAS NCALD NCKAP5 NDEL1 NDOR1 NDUFA3 NDUFAF7 NEK6 NENF NFATC2 NFIL3 NFKBIZ NHERF2 NHLRC1 NIPAL3
NOD1 NPBWR1 NPDC1 NR1H2 NR4A1 NR4A2 NRBP2 NRG1 NTPCR NUAK2 NUCB1 NUS1 OGDH OGFOD2 OPALIN ORMDL3 OSBP OSTN OTUD3 OXLD1 P2RX1 P2RX4 P2RX6 P2RX7 P2RY4
PABPN1L PALD1 PARP10 PARP16 PCCB PCDHGC4 PCK1 PCSK7 PDCD4 PDCD7 PDE2A PDE4B PDE8A PDGFB PDIA3 PDIA5 PDIA6 PDLIM5 PDRG1 PDXDC1 PDZD7 PEX11G PEX26 PEX6 PEX7
PFKFB4 PGGHG PGM3 PGS1 PHACTR2 PHETA2 PHYH PICK1 PIGBOS1 PIM3 PIP4K2C PITHD1 PKD1 PLA2G10 PLA2G2C PLCB1 PLEKHG5 PLLP PLPP1 PLPP5 PLXNA2 PMM2 PNMA8B POFUT2 POLG2
POLR1H POLR3D POMGNT1 POU1F1 PPFIA4 PPIB PPIP5K1 PPM1H PPP1R15A PRDM2 PRKCZ PRLH PRODH PRR15L PRR18 PRR5 PRR7 PRRC1 PSD PSMB10 PSMB8 PSMB9 PSME1 PSME2 PSMG4
PTGER4 PTK6 PTK7 PTOV1 PTP4A1 PTP4A3 PTPRE PTPRN2 PTPRT PYCR1 PYROXD2 QSOX1 RAB11FIP4 RAB1A RAB27A RAB27B RAB2A RAB3D RABEP2 RAD52 RAMP1 RAP1GAP RAPGEF3 RAPGEFL1 RASD1
RASSF6 RBCK1 RBP4 RBSN RCN2 REEP5 REP15 RETNLB RHOB RHOJ RNASEK RNF103 RNF215 RNF39 RNPEPL1 ROR2 RP9 RPL15 RRBP1 RUBCN RUFY3 RUSF1 S100A13 SAMD8 SAMHD1
SAP30L SAR1A SARAF SCAND1 SCARA3 SCARA5 SCFD1 SCFD2 SCML4 SCNN1A SCP2 SCYL1 SEC13 SEC16A SEC22B SEC24A SEC24D SEC31A SEC61B SECISBP2 SEL1L3 SELENOK SELENOM SELENOO SELENOS
SEMA3F SEMA4D SERAC1 SFT2D3 SFXN4 SGK1 SGSH SGSM3 SH2D1A SHF SHH SHISA2 SIDT1 SIGIRR SIL1 SIPA1L2 SIX5 SKIL SLC10A7 SLC12A8 SLC16A6 SLC16A8 SLC22A15 SLC25A34 SLC2A10
SLC33A1 SLC34A1 SLC35A2 SLC35C1 SLC35E1 SLC37A1 SLC38A10 SLC39A11 SLC39A3 SLC39A7 SLC43A1 SLC45A4 SLC48A1 SLC50A1 SLC5A9 SLC66A2 SLC6A1 SLC7A6OS SLC9D1 SLCO2B1 SMAD6 SMAD7 SMAGP SMCO4 SMIM10L1
SMIM10L2A SMIM14 SMIM31 SMIM33 SMIM40 SMIM5 SMPD3 SMPDL3A SNAP23 SNF8 SNPH SNX11 SOCS1 SOCS3 SPATS2L SPDEF SPINK4 SPNS3 SPOP SPSB2 SPTY2D1 SPX SRA1 SRGAP1 SRP19
SRPRA SSC5D SSH2 SSH3 SSR4 ST6GAL1 ST7 STARD10 STARD13 STAT2 STAT3 STK11IP STX19 STX5 STXBP1 STXBP6 SUGP2 SURF4 SURF6 SYBU SYNGR2 SYNJ2 SYT7 SYTL2 SYTL4
SYVN1 TAF1A TAGLN TAPBPL TAT TBC1D20 TBC1D8 TBC1D9B TBX5 TCEA3 TCEAL9 TCTA TECPR1 TECPR2 TEP1 TGM2 TGM5 THBS1 TIFA TIMM10B TIMM17B TINAGL1 TLNRD1 TM9SF2 TM9SF3
TMC1 TMC5 TMC6 TMC7 TMCO4 TMED10 TMED2 TMED3 TMED9 TMEM120B TMEM151A TMEM165 TMEM167B TMEM178A TMEM181 TMEM184A TMEM208 TMEM214 TMEM219 TMEM220 TMEM229A TMEM248 TMEM250 TMEM263 TMEM39A
TMEM45A TMEM9B TMTC2 TMUB2 TNFAIP8 TNFRSF21 TNFRSF25 TNFSF13 TOM1 TOR1B TOR3A TPPP TPSG1 TRABD TRIAP1 TRIM15 TRIM21 TRIM39 TRIM40 TRIM47 TRIM72 TRIP11 TRMT13 TRPT1 TSC1
TSPAN13 TSPYL2 TTC38 TTC39A TTC7A TTYH1 TUSC1 TVP23B TXNDC11 TXNDC12 TXNDC17 TXNDC5 TXNL4A UAP1 UBA5 UBA7 UBE2H UBXN10 UHRF2 UNC5A UNC5CL UPK1A UPRT UROS USF1
USO1 VILL VKORC1 VPS13C VPS33B VPS37C VPS51 VSIG8 WARS1 WDR48 WFDC12 WHR1 WIPI1 WNT4 XBP1 XKR4 YIPF1 YIPF3 YPEL2 YPEL5 ZBTB42 ZBTB47 ZBTB8A ZC3H7A ZDHHC15
ZDHHC17 ZDHHC18 ZFP36 ZNF18 ZNF25 ZNF511 ZNF648 ZNF660 ZNF692 ZRSR2 ZSCAN25 ZXDC ZZEF1

Decreased expression (923):
AAK1, ABCC1, ABCC4, ABHD8, ABI3, ABLIM1, ABTB2, ABTB3, ACD, ACER2, ACO1, ACOT13, ACSL4, ACTR1A, ADAMTSL4-AS2, ADAMTSL5, ADGRL2, ADH5, ADI1, ADISSP, ADK, ADM2, ADSS2, AFAP1L1, AGFG1,
AGO1, AHCY, AHCYL2, AK4, AK6, AKAP7, ALDH1L2, ALDH3A1, ALDOA, ALDOC, ALG3, ALKBH5, ALOX12B, AMIGO2, ANKIB1, ANKLE2, ANKMY2, ANKRD13B, ANKRD37, ANKRD52, ANO6, ANXA1, ANXA10, ANXA2, ANXA4,
ANXA7, AP1G1, AP1S3, AP5S1, APC, APEX1, ARHGAP22, ARHGAP35, ARHGAP36, ARHGAP40, ARID2, ARID3C, ARL6IP1, ARL6IP6, ARMC10, ARMCX2, ARMH2, ASB1, ASH1L, ASH2L, ASL, ATE1, ATF5, ATG9B, ATP2B1,
ATP6AP1, ATP6V1B2, ATP6V1C1, ATP6V1D, ATXN1L, AVPI1, B4GALT6, B4GAT1, BABAM1, BABAM2, BAG2, BAG5, BAIAP3, BBS7, BBS9, BCAP29, BCL6B, BHLHE40, BIN1, BLACAT1, BLTP3B, BMI1, BMP2, BMP8B, BNIP3,
BNIP3L, BRI3BP, BTBD3, BTBD8, BTF3, BUB3, C11orf58, C12orf75, C19orf85, CA13, CA2, CA9, CACNG8, CACUL1, CADM1, CADPS, CAMK2D, CAPG, CAPRIN1, CAPZA2, CASP3, CAV1, CBX5, CBX7, CCDC122,
CCDC15, CCDC184, CCDC6, CCDC66, CCK, CCL24, CCND2, CCNG1, CCNI, CCNY, CCSER2, CCT2, CD320, CDC50A, CDH20, CDIPT, CDKL1, CELF3, CEP68, CERS2, CERS6, CFAP57, CFL2, CHAC1, CHAMP1,
CHGA, CHGB, CHP1, CHRNA4, CHRNB1, CIART, CIDEA, CIMAP1C, CIROZ, CISD1, CISD3, CKB, CLASP1, CLCN3, CLDND1, CLIP3, CMTM4, CMTR2, CNN2, CNOT1, CNOT2, CNOT4, CNTNAP1, COA5, COBL,
COMMD3, COPS5, CPPED1, CPSF6, CPTP, CRLF3, CRYZ, CSDE1, CSNK2A1, CTBP2, CTC1, CTSD, CTSH, CTSL, CTXN1, CUBN, CWC27, CWF19L1, CWH43, CXCL16, CYB5B, CYP1A1, CYP2S1, CYYR1, DAP3,
DAZAP2, DCAKD, DCTD, DDX10, DDX46, DEPDC7, DERA, DET1, DIP2B, DIS3L2, DMWD, DNAI1, DNAJA2, DNAJC18, DPH7, DR1, DSE, DSG3, DTD1, DUSP10, DUSP14, DUSP4, DYNC2H1, DYRK3, E2F6,
EAF1, ECHDC1, EEF1A1, EEF1E1, EEF1G, EEF2, EFCAB9, EFTUD2, EGFL7, EGLN1, EGLN3, EI24, EIF2A, EIF2S2, EIF3E, EIF3H, EIF3K, EIF4E, EIF4H, ELL3, ELOVL1, ELP2, EML4, EMP2, ENTPD5,
ENTREP3, EPGN, EPHA2, EPHA4, EPHX1, EPOP, ERO1A, ESRRB, ETFBKMT, EXOC6B, EXOC8, FAM117B, FAM162A, FAM171A2, FAM20C, FAM216A, FAM222B, FAM234A, FAM53C, FANCD2OS, FAT1, FBXW9, FGF14, FGF6, FITM2,
FLNA, FLNB, FMNL2, FMNL3, FNBP1L, FNTA, FRRS1, FUNDC1, FXR1, FYTTD1, G3BP2, G6PD, GALM, GALNS, GAN, GAPDH, GARS1, GAS2, GBA1, GBE1, GCG, GCLC, GCLM, GGT7, GLIS2,
GLOD4, GLRX3, GLS, GMNN, GNAI3, GNL2, GOT1, GOT2, GPAT4, GPBAR1, GPD2, GPHA2, GPHN, GPR119, GPR15LG, GPRASP1, GPX4, GRHL3, GRHPR, GRN, GSK3B, GSS, GSTO1, GTF2H1, GTF2I,
GUSB, GYS1, HAUS1, HCCS, HDAC3, HDGF, HECTD1, HEPH, HGSNAT, HIVEP2, HMGA1, HMGA2, HMGCLL1, HMGN1, HMOX1, HNRNPA1, HOMER3, HOOK2, HPCAL4, HPRT1, HPSE, HRCT1, HSD17B4, HUNK, HUWE1,
IARS1, IDH1, IDS, IER3, IFNGR1, IFT52, IFT54, IFTAP, IGBP1, IGSF21, IHH, IL1RAP, IL1RN, ILF3, IMPA2, ING1, INPP5A, INSM1, INTS9, INVS, IPO5, IPO7, ITGB1, ITPRIPL1, JAML,
JDP2, JRKL, KCNB1, KCNK16, KCTD11, KDM3A, KHSRP, KIAA0232, KIF3A, KIRREL1, KPNA6, KRT23, KXD1, L2HGDH, LAMC1, LAMC2, LAMP2, LAS1L, LDHA, LGALS1, LGR5, LMBR1, LMBRD1, LMO4, LMTK3,
LMX1A, LONRF1, LORICRIN, LPAR1, LPCAT4, LRBA, LRP11, LRP4, LRRC34, LRRC8C, LRRN3, LRWD1, LSM10, LSM12, LTBP3, LY6D, LYPLA1, MACC1, MAL2, MAN2A2, MAOA, MAP1B, MAP1S, MAP4, MAP4K4,
MAPK11, MAPK4, MARK3, MAST2, MBTPS2, MCOLN1, ME3, MED1, MED14, MED18, MED23, METTL15, METTL8, MEX3A, MGAM, MICU1, MIEF1, MIF, MIP, MIPOL1, MLLT11, MLXIPL, MMACHC, MMP16, MORF4L1,
MPC1, MPND, MPP1, MPP2, MPP3, MPZL2, MPZL3, MRPL45, MRPL50, MRPS22, MRPS31, MS4A10, MSTO1, MT4, MTCH2, MTFR1L, MTHFD1L, MTM1, MTMR7, MTNR1B, MTOR, MTTP, MUC16, MYC, MYCBP2,
NAB2, NADK, NAMPT, NAPEPLD, NARF, NARS1, NBL1, NCOA4, NDFIP2, NEDD4, NEFL, NEFM, NEURL1, NEURL1B, NEUROD1, NEUROG3, NFE2L2, NICN1, NIFK, NIP7, NIPA2, NIPSNAP1, NIT2, NKX3-1, NOB1,
NONO, NOP14, NOP2, NOS3, NOTCH2, NPEPPS, NPLOC4, NPM1, NPTN, NSA2, NSDHL, NSMCE2, NSRP1, NT5C1A, NT5C2, NUCLEOLIN, NUDT21, NUP214, NUP98, NVL, OCA2, OCLN, ODAPH, OGFOD1, OGG1,
OPTN, ORC3, OTOP1, OTUB1, OTUD6B, OXA1L, OXSR1, PABPC1, PANK3, PARD3, PARD6B, PARL, PARS2, PATJ, PATL1, PATZ1, PAX8, PCBP2, PCGF3, PDCD11, PDCD6, PDCL3, PDE5A, PDGFA, PDHA1,
PDK1, PDSS1, PDXP, PEBP1, PES1, PEX13, PFKFB3, PFKL, PFKP, PGAM1, PGAP1, PGAP2, PGD, PGK1, PGM1, PHF10, PHF8, PHGDH, PHLDA1, PHOSPHO1, PHYHIP, PIAS1, PIGM, PIGQ, PIGS,
PIGW, PIK3R3, PIP4K2B, PIP4P2, PIP5K1A, PITRM1, PKLR, PKM, PKP2, PKP4, PLAU, PLBD2, PLCD3, PLEKHF1, PLEKHG2, PLGRKT, PLOD2, PLPP2, PLRG1, PLS1, PLS3, PLSCR2, PLSCR4, PMM1, PMS1,
PNMA8A, POC1B, POLDIP3, POLR1A, POLR1C, POLR3A, POLR3G, POP4, PPHLN1, PPIG, PPL, PPME1, PPP1CB, PPP2R3A, PPP2R5C, PPP2R5D, PPT1, PRDM4, PRDX3, PRELID1, PRKAR1A, PRMT1, PRMT2IP, PRMT5, PROSER3,
PRPS1, PRR3, PRR9, PRRG4, PRSS23, PSAT1, PSCA, PSD4, PSIP1, PSMD4, PSPH, PSRC1, PTCD1, PTDSS1, PTGS2, PTPN11, PTPRD, PTRH1, QARS1, QDPR, QSOX2, R3HDM1, RAB11FIP1, RAB30, RAB31,
RAC3, RAD23B, RAI14, RAP2A, RAP2B, RARS1, RBBP9, RBFA, RBM3, RBM34, RBM7, RCOR2, REC8, REEP3, REEP6, RFLNB, RFX6, RFX7, RGN, RHOT1, RLF, RNF112, RNF157, RNF19A, RNF212,
ROBO4, ROGDI, RPL24, RPL3, RPL39, RPL4, RPL6, RPL7A, RPLP0, RPS24, RPS29, RPS4X, RPUSD2, RSL24D1, RSRC1, RSU1, RTCA, RTTN, RUNDC3B, S100A11, S100A5, SAMD4A, SARS1, SBNO1, SCG3,
SCG5, SCN3A, SCO2, SCPEP1, SEH1L, SEMA3C, SENP7, SEPHS2, SEPTIN6, SESN2, SESN3, SFR1, SGPL1, SH3D19, SHMT2, SHROOM2, SHTN1, SIN3A, SIPA1L1, SLC10A2, SLC11A2, SLC16A13, SLC16A3, SLC18A2, SLC19A1,
SLC20A2, SLC25A13, SLC25A37, SLC25A39, SLC25A4, SLC25A48, SLC26A2, SLC26A3, SLC29A1, SLC29A2, SLC35E2B, SLC35E3, SLC35E4, SLC39A6, SLC46A3, SLC5A3, SLC67A2, SLC75A1, SLC7A11, SLC7A5, SLC9A2, SLC9A4, SMARCC1, SMCR8, SMG7,
SMPD2, SMS, SMTNL2, SMUG1, SNCB, SNTA1, SNW1, SNX2, SNX5, SNX6, SOAT1, SOCS6, SOD1, SOX4, SPATA24, SPATC1, SPECC1, SPG21, SPMIP3, SPON2, SPRED3, SPRING1, SRD5A1, SRGAP2, SRPK2,
SRRM1, SSB, SSX2IP, STN1, STRN, STX2, STXBP3, SUGT1, SUMO2, SUSD1, SYN3, SYT12, SYT16, SYT8, TAB2, TACSTD2, TAF3, TANGO6, TBC1D12, TBC1D7, TBCD, TBP, TCEA2, TCF20, TCF7,
TCTN2, TDP2, TDRKH, TENT4B, TES, TESK2, TFG, TGM7, THAP12, THEM4, THTPA, TIE1, TIPE1, TKFC, TLCD1, TM4SF20, TM4SF5, TMEM170B, TMEM182, TMEM192, TMEM236, TMEM237, TMEM38A, TMEM60, TMEM63C,
TMEM69, TMEM98, TMTC1, TNFAIP1, TNFAIP2, TNFRSF4, TNFSF9, TNKS, TOMM20, TOPORS, TPI1, TPK1, TPP1, TRAF3, TRAPPC2, TREX2, TRIB3, TRIM27, TRIM35, TRIT1, TRMT10B, TRMT5, TRRAP, TSG101, TSLIG1,
TSPAN31, TSPAN4, TSPAN7, TTC21B, TTC39B, TTC9, TUBB, TUBB3, TUBB4A, TUBGCP4, TULP3, UBA3, UBE2D1, UBE2D2, UBE2I, UBE2V1, UGDH, UHMK1, UMPS, UNC119B, UNC80, UROD, USP22, USP6NL, USP8,
UTP15, UTP4, VBP1, VDAC3, VEGFA, VGLL3, VPS26A, VPS29, VPS35L, VPS36, VTI1A, VWA5B2, WASHC2C, WASL, WDR19, WDR82, WDR91, WEE1, WNT3, WWC1, WWOX, WWP1, XIAP, XKR7, XPNPEP1,
XRCC4, XRN2, YWHAE, YWHAG, YWHAZ, ZBTB18, ZMPSTE24, ZNF207, ZNF22, ZNF251, ZNF280B, ZNF292, ZNF385A, ZNF496, ZNF608, ZNF687, ZNF7, ZNRD2, ZRANB2, ZSCAN2, ZSWIM1, ZWINT, ZYG11B

Study: GSE234340
Link: https://rummageo.com/term-search?q=GSE234340
